Organism: Homo sapiens
Source: PTMsigDB
Category: sites that change under a drug in P100 assays

Proteins with sites that go up (111):
- H1-3 (H1.3 linker histone, cluster member): S37 up
- AKAP12 (A-kinase anchoring protein 12): S514 up
- NPM1 (nucleophosmin 1): S243 up
- NES (nestin): S325 up
- PCNT (pericentrin): S1653 up
- MARCKSL1 (MARCKS like 1): S36 up
- IRF2BP1 (interferon regulatory factor 2 binding protein 1): S453 up
- DHX9 (DExH-box helicase 9): S449 up
- RBM26 (RNA binding motif protein 26): S127 up
- NOC2L (NOC2 like nucleolar associated transcriptional repressor): S56 up
- MAPRE1 (microtubule associated protein RP/EB family member 1): S155 up
- DSTN (destrin, actin depolymerizing factor): S3 up
- PRP4K (pre-mRNA processing factor kinase PRP4K): S277 up
- SSH1 (slingshot protein phosphatase 1): S937 up
- BCLAF1 (BCL2 associated transcription factor 1): S268 up
- ABCC1 (ATP binding cassette subfamily C member 1 (ABCC1 blood group)): S930 up
- EHD4 (EH domain containing 4): S129 up
- LRCH3 (leucine rich repeats and calponin homology domain containing 3): S415 up
- CAMKK1 (calcium/calmodulin dependent protein kinase kinase 1): S458 up
- AKAP13 (A-kinase anchoring protein 13): S1565 up
- SAFB2 (scaffold attachment factor B2): S444 up
- UQCRC1 (ubiquinol-cytochrome c reductase core protein 1): S212 up
- CAD (carbamoyl-phosphate synthetase 2, aspartate transcarbamylase, and dihydroorotase): S1406 up
- SELENON (selenoprotein N): S13 up
- TFAP2A (transcription factor AP-2 alpha): S239 up
- EBAG9 (estrogen receptor binding site associated antigen 9): S36 up
- NOM1 (nucleolar protein with MIF4G domain 1): S139 up
- HNRNPK (heterogeneous nuclear ribonucleoprotein K): S89 up
- DNTTIP2 (deoxynucleotidyltransferase terminal interacting protein 2): S381 up
- CEP170B (centrosomal protein 170B): S492 up
- SF3B2 (splicing factor 3b subunit 2): S309 up
- CKAP4 (cytoskeleton associated protein 4): S17 up
- CAMKK2 (calcium/calmodulin dependent protein kinase kinase 2): S511 up
- PDS5B (PDS5 cohesin associated factor B): S1383 up
- SMARCA5 (SNF2 related chromatin remodeling ATPase 5): S116 up
- MTFR1 (mitochondrial fission regulator 1): S290 up
- MAP4K4 (mitogen-activated protein kinase kinase kinase kinase 4): S710 up
- PDCD11 (programmed cell death 11): S926 up
- PLEKHF2 (pleckstrin homology and FYVE domain containing 2): S16 up
- CD2AP (CD2 associated protein): S510 up
- ATRIP (ATR interacting protein): S518 up
- CUL4A (cullin 4A): S10 up
- IRF2BP2 (interferon regulatory factor 2 binding protein 2): S15 up
- SEC22B (SEC22 homolog B, vesicle trafficking protein): S137 up
- MAP4 (microtubule associated protein 4): S636 up; S825 up
- SRRM1 (serine and arginine repetitive matrix 1): S450 up
- QARS1 (glutaminyl-tRNA synthetase 1): S70 up
- GON4L (gon-4 like): S1255 up
- RPTOR (regulatory associated protein of MTOR complex 1): S863 up
- SNX1 (sorting nexin 1): S188 up
- ZNF592 (zinc finger protein 592): S1089 up
- NOLC1 (nucleolar and coiled-body phosphoprotein 1): S623 up
- PPP1R35 (protein phosphatase 1 regulatory subunit 35): S52 up
- ZNF24 (zinc finger protein 24): S274 up
- MYL6 (myosin light chain 6): S57 up
- LMNB1 (lamin B1): S23 up
- WDR74 (WD repeat domain 74): S361 up
- NR4A1 (nuclear receptor subfamily 4 group A member 1): S14 up; S351 up
- GIPC1 (GIPC PDZ domain containing family member 1): S225 up
- PPIG (peptidylprolyl isomerase G): S687 up
- KLC4 (kinesin light chain 4): S554 up
- CDYL (chromodomain Y like): S149 up
- SLC4A1AP (solute carrier family 4 member 1 adaptor protein): S82 up
- GIGYF2 (GRB10 interacting GYF protein 2): S30 up
- TFAP2E (transcription factor AP-2 epsilon): S246 up
- VIM (vimentin): S73 up
- CLIP1 (CAP-Gly domain containing linker protein 1): S348 up
- WRNIP1 (WRN helicase interacting protein 1): S65 up
- RPS29 (ribosomal protein S29): S9 up
- PPFIBP1 (PPFIB scaffold protein 1): S794 up
- NCAPH (non-SMC condensin I complex subunit H): S70 up
- SPAG1 (sperm associated antigen 1): S423 up
- H1-2 (H1.2 linker histone, cluster member): S36 up
- TNIK (TRAF2 and NCK interacting kinase): S769 up
- BARD1 (BRCA1 associated RING domain 1): T299 up
- S100A13 (S100 calcium binding protein A13): S32 up
- MISP (mitotic spindle positioning): S471 up
- CD44 (CD44 molecule (IN blood group)): S697 up
- FXR2 (FMR1 autosomal homolog 2): T411 up
- SEPTIN9 (septin 9): S85 up
- MAP7D1 (MAP7 domain containing 1): S399 up
- LARP4 (La ribonucleoprotein 4): S673 up
- RSL1D1 (ribosomal L1 domain containing 1): S361 up
- GEMIN7 (gem nuclear organelle associated protein 7): T3 up
- MPDZ (multiple PDZ domain crumbs cell polarity complex component): S1078 up
- HMOX1 (heme oxygenase 1): S229 up
- UBE2O (ubiquitin conjugating enzyme E2 O): S515 up
- AHNAK (AHNAK nucleoprotein): S559 up; S4850 up; S3220 up
- ZC3H18 (zinc finger CCCH-type containing 18): S868 up
- FLNA (filamin A): S2414 up
- PTGES3 (prostaglandin E synthase 3): S113 up
- HNRNPU (heterogeneous nuclear ribonucleoprotein U): S26 up
- FOXN3 (forkhead box N3): S448 up
- H1-4 (H1.4 linker histone, cluster member): S36 up
- HUWE1 (HECT, UBA and WWE domain containing E3 ubiquitin protein ligase 1): S1084 up
- CAST (calpastatin): S34 up
- CAP1 (cyclase associated actin cytoskeleton regulatory protein 1): S308 up
- GTF2I (general transcription factor IIi): S668 up
- PXN (paxillin): S533 up
- TGFB1I1 (transforming growth factor beta 1 induced transcript 1): S403 up
- EPS8 (EGFR pathway substrate 8, signaling adaptor): S685 up
- IRF2BPL (interferon regulatory factor 2 binding protein like): S13 up
- DSN1 (DSN1 component of MIS12 kinetochore complex): S58 up
- DYNC1LI2 (dynein cytoplasmic 1 light intermediate chain 2): S383 up
- TLE1 (TLE family member 1, transcriptional corepressor): S286 up
- FBL (fibrillarin rRNA 2'-O-methyltransferase): S124 up
- CDC42BPA (CDC42 binding protein kinase alpha): S1629 up
- PIKFYVE (phosphoinositide kinase, FYVE-type zinc finger containing): S1754 up
- RBM15 (RNA binding motif protein 15): S674 up
- RPLP2 (ribosomal protein lateral stalk subunit P2): S102 up
- MKI67 (marker of proliferation Ki-67): S1207 up

Proteins with sites that go down (65):
- AHCTF1 (AT-hook containing transcription factor 1): S528 down
- TNIP1 (TNFAIP3 interacting protein 1): S442 down
- AJUBA (ajuba LIM protein): S263 down
- EMD (emerin): S171 down
- IRS1 (insulin receptor substrate 1): S1101 down
- PAPOLG (poly(A) polymerase gamma): S648 down
- SCEL (sciellin): S289 down
- LMNA (lamin A/C): S22 down
- CHD4 (chromodomain helicase DNA binding protein 4): S1535 down
- SYNM (synemin): S1049 down
- MEPCE (methylphosphate capping enzyme): S60 down
- PARN (poly(A)-specific ribonuclease): S163 down
- ERRFI1 (ERBB receptor feedback inhibitor 1): S369 down
- NUMB (NUMB endocytic adaptor protein): S295 down
- JCAD (junctional cadherin 5 associated): S885 down
- PKP3 (plakophilin 3): S314 down
- PCBP1 (poly(rC) binding protein 1): S264 down
- HDAC4 (histone deacetylase 4): S565 down
- USP47 (ubiquitin specific peptidase 47): S832 down
- HSPB1 (heat shock protein family B (small) member 1): S82 down
- PHC3 (polyhomeotic homolog 3): S842 down
- EIF2A (eukaryotic translation initiation factor 2A): S506 down
- TRIP11 (thyroid hormone receptor interactor 11): S464 down
- DIAPH3 (diaphanous related formin 3): S1093 down
- PARD3 (par-3 family cell polarity regulator): S174 down
- BUB3 (BUB3 mitotic checkpoint protein): S325 down
- SRSF11 (serine and arginine rich splicing factor 11): S449 down
- NECTIN2 (nectin cell adhesion molecule 2): T459 down
- LRRFIP1 (LRR binding FLII interacting protein 1): S120 down
- NEK4 (NIMA related kinase 4): S661 down
- SMARCA4 (SWI/SNF related BAF chromatin remodeling complex subunit ATPase 4): S1417 down
- ZC3H12C (zinc finger CCCH-type containing 12C): S123 down
- AMPD2 (adenosine monophosphate deaminase 2): S76 down
- NUMBL (NUMB like endocytic adaptor protein): S324 down
- AKAP11 (A-kinase anchoring protein 11): S1619 down
- PHRF1 (PHD and ring finger domains 1): S973 down
- AHSG (alpha 2-HS glycoprotein): S138 down
- ERC1 (ELKS/RAB6-interacting/CAST family member 1): S17 down
- MRE11 (MRE11 double strand break repair nuclease): S649 down
- HEXIM2 (HEXIM P-TEFb complex subunit 2): S76 down
- RIPK2 (receptor interacting serine/threonine kinase 2): S393 down
- ZC2HC1A (zinc finger C2HC-type containing 1A): S292 down
- WAC (WW domain containing adaptor with coiled-coil): S511 down
- LARP1 (La ribonucleoprotein 1, translational regulator): S1056 down; S521 down
- CTNNBL1 (catenin beta like 1): S389 down
- CAAP1 (caspase activity and apoptosis inhibitor 1): S312 down
- MATR3 (matrin 3): S188 down
- MSH6 (mutS homolog 6): S14 down
- ATRX (ATRX chromatin remodeler): S634 down
- MAP1B (microtubule associated protein 1B): S1400 down
- CEP128 (centrosomal protein 128): S1008 down
- GPHN (gephyrin): S295 down
- CDC42EP4 (CDC42 effector protein 4): S109 down; S292 down
- MAST2 (microtubule associated serine/threonine kinase 2): S92 down
- DST (dystonin): S1382 down
- AFDN (afadin, adherens junction formation factor): S1107 down; S1799 down
- ZSCAN29 (zinc finger and SCAN domain containing 29): S153 down
- MICAL3 (microtubule associated monooxygenase, calponin and LIM domain containing 3): S1649 down
- ACIN1 (apoptotic chromatin condensation inducer 1): S216 down
- GSK3A (glycogen synthase kinase 3 alpha): Y279 down
- CEP170 (centrosomal protein 170): S838 down
- ADD1 (adducin 1): S465 down
- MFF (mitochondrial fission factor): S157 down
- SRRM2 (serine/arginine repetitive matrix 2): S2702 down; T2289 down
- IRS2 (insulin receptor substrate 2): S365 down

Proteins with sites that go both ways (4):
- ATG16L1 (autophagy related 16 like 1): S269 up; S287 down; S268 down
- PLEC (plectin): T3785 up; S4382 down
- RANBP2 (RAN binding protein 2): S1573 down; S1509 up
- RPLP1 (ribosomal protein lateral stalk subunit P1): S104 down; S101 up

Signature: DASATINIB
